SK-383933
Homo sapiens, Harmonizome dataset LINCS L1000 CMAP Chemical Perturbation Consensus Signatures

Set type: small molecule perturbation
Association: gene-small molecule associations by differential expression of gene following small molecule perturbation
Measurement: gene expression by L1000 assay

Increased expression (4):
APPBP2 UBQLN2 UPK2 MKNK1

Decreased expression (2):
ZMYM2, CDC20
